Organism: Homo sapiens
Source: Enrichr library SysMyo Muscle Gene Sets
Set type: genes differentially expressed in disease samples or models against controls
Resource: http://sys-myo.rhcloud.com/

Up-regulated or higher (70):
- AMPD1 (adenosine monophosphate deaminase 1)
- ANOS1 (anosmin 1)
- ASB5 (ankyrin repeat and SOCS box containing 5)
- BIN1 (bridging integrator 1)
- C12orf75 (chromosome 12 open reading frame 75)
- CA3 (carbonic anhydrase 3)
- CACNA1S (calcium voltage-gated channel subunit alpha1 S)
- CACNG1 (calcium voltage-gated channel auxiliary subunit gamma 1)
- CASQ1 (calsequestrin 1)
- CUTC (cutC copper transporter)
- DUSP13B (dual specificity phosphatase 13B)
- EIF3J (eukaryotic translation initiation factor 3 subunit J)
- FBP2 (fructose-bisphosphatase 2)
- H4C9 (H4 clustered histone 9)
- HDAC4 (histone deacetylase 4)
- HOXA9 (homeobox A9)
- HOXD8 (homeobox D8)
- IDI1 (isopentenyl-diphosphate delta isomerase 1)
- IDI2 (isopentenyl-diphosphate delta isomerase 2)
- IL17D (interleukin 17D)
- IMPA2 (inositol monophosphatase 2)
- KBTBD12 (kelch repeat and BTB domain containing 12)
- KLHL40 (kelch like family member 40)
- KLHL41 (kelch like family member 41)
- LMCD1 (LIM and cysteine rich domains 1)
- LRRC2 (leucine rich repeat containing 2)
- MAN2A1 (mannosidase alpha class 2A member 1)
- MEF2C (myocyte enhancer factor 2C)
- MRLN (myoregulin)
- MYBPC1 (myosin binding protein C1)
- MYBPC2 (myosin binding protein C2)
- MYF6 (myogenic factor 6)
- MYH1 (myosin heavy chain 1)
- MYH2 (myosin heavy chain 2)
- MYL1 (myosin light chain 1)
- MYOZ1 (myozenin 1)
- NEB (nebulin)
- NEDD4 (NEDD4 E3 ubiquitin protein ligase)
- P2RY2 (purinergic receptor P2Y2)
- PFKFB1 (6-phosphofructo-2-kinase/fructose-2,6-biphosphatase 1)
- PKIA (cAMP-dependent protein kinase inhibitor alpha)
- PLCD4 (phospholipase C delta 4)
- PPDPFL (pancreatic progenitor cell differentiation and proliferation factor like)
- PPM1B (protein phosphatase, Mg2+/Mn2+ dependent 1B)
- PRKCQ (protein kinase C theta)
- PRKCQ-AS1 (PRKCQ antisense RNA 1)
- PRMT7 (protein arginine methyltransferase 7)
- PSMC2 (proteasome 26S subunit, ATPase 2)
- PTPN3 (protein tyrosine phosphatase non-receptor type 3)
- PYGM (glycogen phosphorylase, muscle associated)
- RALGAPA2 (Ral GTPase activating protein catalytic subunit alpha 2)
- RNF128 (ring finger protein 128)
- RP1-193H18.2
- RP11-451G4.2
- RPUSD4 (RNA pseudouridine synthase D4)
- RWDD2B (RWD domain containing 2B)
- RYR1 (ryanodine receptor 1)
- SIX1 (SIX homeobox 1)
- SLC47A1 (solute carrier family 47 member 1)
- SMTNL1 (smoothelin like 1)
- SYPL2 (synaptophysin like 2)
- TMEM38A (transmembrane protein 38A)
- TNNC2 (troponin C2, fast skeletal type)
- TNNI1 (troponin I1, slow skeletal type)
- TNNI2 (troponin I2, fast skeletal type)
- TNNT1 (troponin T1, slow skeletal type)
- TWNK (twinkle mtDNA helicase)
- VHRT (ventricular heart development associated lncRNA)
- XIRP2 (xin actin binding repeat containing 2)
- XPO4 (exportin 4)

Gene list: MGS545 Human mixed sex deltoid muscle v heart atrium GSE7307
Study: GSE7307
